Organism: Homo sapiens
Source: Harmonizome dataset Carcinogenome Chemical Perturbation Carcinogenicity Signatures
Set type: small molecule perturbation
Association: gene-small molecule perturbation associations by differential expression of gene following small molecule perturbation
Measurement: gene expression by L1000 assay

Increased expression (273):
NUCB2, PPP2R5E, TRIB3, INPP1, HERPUD1, EIF4EBP1, LRP10, MTHFD2, MLLT11, GFPT1, EGR1, ABHD4, PRKCH, SQSTM1, GPATCH8, TXNRD1, CDPF1, DDIT4, STK10, CLPX, STX1A, PCK2, IER3, GRB10, SLC75A1,
LCN2, MBNL2, POLD4, PRAF2, SARS1, CBR3, IL4R, MYC, TM9SF2, GLRX, NR1H2, VAT1, ABHD6, TERF2IP, MAP1LC3B, TMED10, ACOT9, PRR15L, RRP12, YARS1, UGDH, SYNGAP1, ARHGEF2, WDR7, MAPK13,
ABL1, ATF6, VPS37B, EXD2, NOL3, FOSL1, SMAD3, SQOR, GOLT1B, CYCS, AARS1, TEX10, GFOD1, IARS1, PAF1, GARS1, TRIB1, NGRN, KIFBP, TGFB1I1, CAB39, CNPY3, SH2B3, INSIG1, LOC128125814,
MALT1, ATF4, CGRRF1, PLK3, ZFP69B, TIMP2, ARFIP2, SLC35A3, RFNG, TMEM184C, SH3GLB1, INHBE, ATG7, FKBP14, SCYL3, GNAI1, KDM5A, SLC35B1, TWF2, TMEM50A, SLC25A13, PDGFA, ARF4, DSG2, BECN1,
DNAJB2, VSIG2, NECAP1, MBTPS1, MVP, EEF1B2, LGALS8, MMAB, PHC2, HSPBAP1, NARS1, BIRC2, DNMT3A, TMEM184B, FXYD5, HSPA13, ADGRE5, DNAJC3, PSEN1, ANO1, RPL18, IFRD1, CCPG1, ASNS, SERINC3,
SERPINB2, EIF6, PPP1R15A, ZZZ3, RAP1GAP, CARS1, YIPF4, TIPARP, FPGS, RBKS, TOMM34, ALKBH1, PSMD8, TIAM1, H2BC12, STEEP1, NR4A2, MICALL1, EDEM3, EIF3CL, PSMC4, ABLIM3, NPDC1, MED8, SERPINB8,
SHB, MINAR1, PPIE, SLC12A8, EEF2, ZFYVE26, KDSR, SYNGR3, RPS8, MMRN1, UGGT2, PNRC1, BCAT1, OCLN, INTS6, USP6NL, YRDC, GTPBP2, HSD3B2, RPL10A, MMP24-AS1-EDEM2, MAP1B, ZNF410, TAS2R10, OSMR,
ITFG1, INSIG2, LIG4, VIPAS39, EPHA3, EAPP, SLC25A16, TES, SYNPO, MGP, KLHL21, S100A11, CYTL1, CD55, EHD4, PCNX1, MACO1, TM4SF1, HECTD3, DUSP6, TARS1, CDK7, RALB, NAPSA, ATP11B,
EMC8, RABGGTA, KDM6B, CAPZA1, CHST7, TNFSF15, LRP1B, DHRS3, SOX4, PLIN3, ITGA4, KDM3A, MORF4L2, PPP1R11, EIF2B2, SEL1L, CNIH1, CHIC2, SCG5, RB1CC1, TP53, ATG14, ASAP1, CYP20A1, STARD13,
JMJD1C, RPL39L, ALAS1, LIN37, TRIM9, TBC1D8B, RNF220, KYAT3, PLEKHB2, ZDHHC7, LOC122526780, ARPC2, IL37, PCSK2, GORASP2, ZFAND5, ADORA2B, ASCC3, ATP1A4, YIPF3, ATG2B, DVL1, RBFA, SCPEP1, ARID4B,
ARMCX5, STAM, ECD, NPC1, EMC7, BANP, ZNF571, CALCOCO2, H2AC6, PSMA6, TFG, ITPKC, SAR1B, NPTXR, NOP10, SLC41A3, MEX3C, F2R, TMEM59, TAX1BP1, PELI2, PACSIN2, MMRN2

Decreased expression (392):
ZNF586, MYBL2, MELK, TCTN1, STMN1, POLE2, CDC25B, AURKB, CDC20, PSRC1, B4GAT1, POLR1A, NUP85, TOP2A, CDK1, FGFR4, BIRC5, SUV39H1, PLEKHJ1, ST6GALNAC2, LOC124907782, CCNA2, DDB2, NT5DC2, PLK1,
LDHD, HADH, HAT1, RPS4Y1, AMDHD2, ASF1B, TK1, CDC45, SOAT2, RFC2, MAP7, EPB41L2, BPHL, POLD1, MRPS2, PGAM4, CPNE3, PGM1, TMEM106C, SLC25A10, SLC37A4, KIF11, MSH6, NUDT1, PAFAH1B3,
ITGAE, ISOC1, CASP7, TRIP13, THAP11, CDC6, DSCC1, NCAPD2, RFC5, AKR7A2, CDC25A, FANCI, TFDP1, HMOX1, NCAPH, PXMP2, CENPX, MCM10, COG4, ZNF274, G3BP1, ALDOC, GINS2, STUB1, TEDC2,
HMGCR, MAD2L1, LBR, TBC1D10C, POLA2, DAG1, PARP1, TIMELESS, RPA3, RFC4, TERT, EXO1, ZNF8, RBM15B, FZD7, SLC25A1, ADI1, NSMCE4A, CDK2, CD320, CHEK2, RECQL4, LRIG1, MIS18A, ZNF215,
SPDEF, CISH, ADTRP, HMGA2, FANCG, PSME2, ECEL1, UNC119, KIF14, ZNF134, CDK4, NLRP2B, CCS, YKT6, TMEM97, ECH1, TUBB6, RPIA, MSH2, ELAC2, PROS1, NUP107, SPAG5, CLCN2, TMEM109,
CHAF1B, C2CD5, KIFC1, WRAP53, ITGB3BP, AAAS, DNMT1, CHAF1A, PCBD1, PSME1, IGFLR1, GLYAT, UNG, GMNN, RACGAP1, CENPM, TIMM22, RFC3, DTL, NFKBIA, KHK, CEBPA, TOPBP1, AURKC, PKLR,
NNT, LSM6, FN3KRP, CCNB1, MAP3K4, NUP37, HSPB1, ECT2, UBE2C, LIME1, FEN1, TM9SF3, SLC5A6, BUB1B, SYNE2, TSEN34, ACAA1, TFF3, NFYB, DNAJC15, TMEM14A, ZDHHC6, DHFR, FAM111A, CETN2,
GINS1, DERA, AURKA, PCNA, FOXM1, NUP62, ENPP2, LAP3, FNDC11, GALT, SPC25, GSTM2, PRUNE1, ZWINT, PAEP, NENF, OCA2, TM7SF2, OIP5, POLK, PRPF31, TOR3A, LSM5, NDC80, CENPS-CORT,
SHARPIN, CEBPD, GPR153, TFAP4, MCM4, RDH5, WNT11, EPHB3, KIF4A, SNRNP25, KNTC1, SOCS1, NEMP1, CXCL2, COQ3, CDT1, ACTL8, HSD17B8, TFAM, ECHS1, CCNE1, GUCA1B, MYBPC3, CCDC9, HOXC8,
IFT81, PSMB9, TREML2, HGH1, ZNF273, PECR, MCMBP, SCCPDH, CNTFR, NFKBIE, UBAC1, PDE6G, SS18L2, TMPRSS5, MAPK9, SHMT1, DNPH1, TATDN2, SLC22A5, MYCBP, ZNF84, TROAP, CCND3, PRKD3, DEPDC1,
WDR62, POP5, ARF5, ERBB2, KIF15, IL25, CTSV, CCP110, NCAPG2, ZNF446, TNK1, PRR5, SLC2A4RG, KREMEN2, CCDC86, RAD54L2, HMGB3, PLCB3, EXOSC9, SDC2, LSM2, HOXC5, GNAI2, VRK1, HS6ST1,
CCDC106, GALK1, CEP72, MCM3, CCDC15, RORC, QTRT1, FANCA, KLHDC2, PFKL, SLC5A2, ADRA2B, DIPK2B, PRDM12, B3GNT4, OBP2A, TMSB15C, ITGB7, SLC66A3, RAD54L, CAV3, RHBG, CDCA8, TTC12, PIMREG,
ZBTB24, CLN6, MSH5, CALCA, TMEM143, SLC6A11, NRTN, NEK11, CEP131, CDX1, FDFT1, ATAD2, HLA-DOB, DHRS4, GPAA1, MRPS7, ZWILCH, ICMT, MRPL12, HLA-DOA, GPS1, CIB2, BLOC1S1, SNTA1, SPDL1,
EDA2R, GPR21, HYDIN, ATAD3A, ZNF606, RMI1, DAO, HMGN3, FBXO5, CCDC85B, MRM2, APEH, DHRS7, SLC6A13, CCNB2, KLK2, MKI67, PCDHA10, E2F1, S100A4, PCDHB13, MCM5, ASPM, TMPRSS6, AGMAT,
PLCD1, FIRRM, CEACAM4, GBX1, DBF4, ABCB6, TTC38, DEK, NCAPH2, EXOC2, KLK14, ATAD5, SPEF1, LAGE3, ACADSB, TSNAXIP1, MRPL16, ANGPT4, ERCC6L, USP22, ECI2, CCNP, HDAC11, ADM2, FBXL6,
DCPH1, SH3GL3, KLF15, HACD3, S100A1, NKX2-5, HAUS7, IDH3A, PPIF, CCHCR1, BAX, ACAA2, PFKFB2, ZNF671, SOSTDC1, NEK2, SLC6A12

Gene list: CRCGN012_HEPG2_24H:I19
cyclosporin-a 19.96 um perturbation at 24 h in HEPG2 (Carcinogenome)
